# SMC3

Organism: Homo sapiens
Source: Harmonizome dataset CM4AI KOLF21J CRISPRi Gene Perturbation Atlas
Set type: gene perturbation
Association: gene-gene perturbation associations by differential expression of gene A following perturbation of gene B
Measurement: gene expression by RNA-seq

structural maintenance of chromosomes 3. This gene belongs to the SMC3 subfamily of SMC proteins. The encoded protein occurs in certain cell types as either an intracellular, nuclear protein or a secreted protein. The nuclear form, known as structural maintenance of chromosomes 3, is a component of the multimeric cohesin complex that holds together sister chromatids during mitosis, enabling proper chromosome segregation. Post-translational modification of the encoded protein by the addition of chondroitin sulfate chains gives rise to the secreted proteoglycan bamacan, an abundant basement membrane protein. [provided by RefSeq, Jul 2008] (NCBI Entrez Gene Database, 9126)

Increased expression (358):
MICAL2, PLIN5, IL22RA1, CD19, NPPC, HPCAL4, SCGN, USP26, ADAMTS4, CYP2E1, NANOS3, IRAK4, MITF, HGF, CRB1, DNASE1L2, ZEB2, NXPH3, PRELP, ADAMTS9, MAP3K7CL, TAS2R5, SLC22A16, SCARA5, USH1G,
CES3, FRMD7, PLCXD3, ERAS, NTRK2, TMPRSS11F, CARD14, HTR6, SPOCK2, NYAP1, EGFLAM, MYBPHL, ABCC3, LDHD, HYAL1, ZBTB42, OXTR, ARSI, SERF1A, FBXO4, GPR21, UQCRHL, SIRT4, OPRL1, ABCG5,
TNS4, MYO1A, SULT6B1, CAPS, C16orf86, TTLL9, TTPA, GLIS1, RAB24, RSPO3, TUBB1, IL17RE, TMEM191B, FREM3, PTAFR, FRMD1, DUSP15, SH2D5, APLN, AIFM2, PDE7B, ASB16, LILRB3, SULT1A3, FAM156A,
GFAP, SLC16A3, ARHGAP30, SYCP3, CPLX4, SPMAP2L, SAPCD1, RAG2, OTOF, PSPN, FYB1, TTLL13, TRMO, TMEM35A, ST6GALNAC2, FDXACB1, FASTKD5, SPATA2L, XKRX, DOK1, ASB2, DUSP8, LDB3, CLDN18, VEGFD,
PIERCE2, DEFB109B, LRRC8C-DT, APP-DT, FAM240C, TMEM278, SPMIP6, SPMIP9, SAXO5, SPMIP3, CIMAP1B, AJM1, CABCOCO1, SPDYE9, TEX55, CLTRN, FYB2, GREP1, H3C6, CD70, PAFAH2, LDHAL6A, CXCL16, HLA-DRA, STYK1,
RERG, IL5, NHLRC1, TLR5, FAM43A, FOSL2, PVRIG, DDX43, OR2A5, SECTM1, PPP2R5B, WSCD2, PCDHB13, TMIE, TPTE, RSPH14, PNPLA1, NPIPB7, MMD2, HNF1A, CNGA4, OSTN, PARVG, TRPA1, PABPC1L2A,
SAMD11, SCIMP, SH3TC2, ARHGEF33, C1QTNF2, CCDC121, NPFF, EXOC3L2, C2, HHEX, FUT1, SLC4A3, TBPL2, CFAP61, NGF, NPIPB15, ABCB5, EBF4, FNDC5, FNDC8, SLA2, PLSCR2, CLIC2, ZC3H10, CYP46A1,
CMTM2, SPATA32, MST1, ACTR3C, SMIM17, PAQR6, KBTBD4, ABCA13, COL9A2, ABCA12, PRRX1, PTGDR, PIK3IP1, NTSR1, IFIH1, PLAT, SERPINI2, CDC20B, LIME1, TCIRG1, OR9H1, TNFRSF25, GABRR2, OR2F1, STAT5A,
FAM209A, ENTPD3, PCDHGA6, BAHCC1, RASGRP4, SHISA8, SSC5D, SERINC4, PKDREJ, PRPH, SV2B, SLCO2A1, ZNF841, ADORA1, LAYN, S100Z, NOX1, EGR2, KLF5, PCDHA13, SLC45A1, FAM177B, HCLS1, PXT1, TMC1,
FAM9B, NR4A1, HFE, GPR146, PRSS27, SMCO2, CYSRT1, TRAF1, RASGRF1, KRTAP13-4, TLDC2, FANCD2OS, SRCIN1, CHRNA10, ABCA4, THSD1, IL19, FCER1G, GYS2, ZPBP, CCDC70, GSTT2, CHRNB4, STK31, ACSS1,
RPH3A, WNT3, ICAM4, ERVV-2, ZNF534, SGSH, SAP25, ST18, HSD11B1, CLCNKA, GSTA1, NAT16, RHAG, GCM2, MLC1, KCNJ12, KRTAP10-4, SCUBE1, PADI6, CPTP, KCTD4, PYGM, ZNF396, PAQR9, LDLRAD2,
ANGPTL4, PPP1R3G, IL32, RASSF7, ATP10B, LHX8, MYH11, CTC1, SPIN2A, ZNF276, ANKRD49, PWWP2B, MAP2, SCAF8, ANO5, SLC39A8, NICOL1, ANKDD1B, CALHM6, RAB9B, CDKN1B, CHM, KLHDC10, MTPAP, CDK4,
TTC3, PTPN4, ELOVL2, SLC15A5, POP5, SKI, RABGEF1, SASH1, KCNMB1, ARRB2, VPS35L, POM121C, HIF3A, QSER1, SLC25A24, PLEKHH1, TMSB15A, SPPL2B, MED7, RLF, GOPC, CCNQ, SMC6, GTF3A, ERMARD,
ACD, HSPA4L, NSUN5, H3C7, SHFL, HDAC6, MIS18BP1, NAV1, SMARCAL1, H2BC18, HTRA2, STAG1, LRRC37A, TACR3, GLIS2, ATP8B3, STAB2, BCL9, EMP3, CENPM, SPOP, ARID4A, KLC1, ZNF587, MTNAP1,
ZNF337, WDR11, CASD1, DDHD1, ZFHX4, CNTNAP2, PLSCR3, PSMD14

Decreased expression (172):
C19orf84, RDH12, ZNF550, NUP210L, CCDC61, TBC1D9B, PKD1L3, ENTPD1, PON3, PGAM2, SYNPO, TJP3, NUDCD1, KISS1R, LAT2, DNAJC27, AJAP1, HIP1, GNB3, CORIN, CAV2, ZNF485, RNF32, IKZF1, SEZ6,
TAS2R20, MASP1, TMPRSS2, FLRT1, ALX1, NFIX, GUCY1B1, DNAAF8, SAMSN1, SLC17A7, EVI2B, GARIN1B, GCK, RPA4, RMDN2, IKBKE, DPPA2, MAPRE3, ZNF285, LHCGR, MAP3K6, SPDYE3, C1QTNF7, LECT2, LYPD1,
PRRX2, EEF1E1, CALM2, COG7, RINT1, HNRNPUL1, NSF, DDX54, CCNB1IP1, ZNF646, IQGAP3, RHBDD2, ERCC6, ZNF778, SLC67A2, ACSF2, SLC9B2, MMP24, RUMY2, CRYZL2P-SEC16B, RPS26, LPCAT3, TRIM2, RPL6, DEPDC1,
RTL4, VAMP1, STAT2, E4F1, TIPARP, EIF2S2, C2CD3, RPL35A, PROS1, CACNA2D2, RSRC2, FUZ, FBRS, HYDIN, STRIP1, MTURN, CTTNBP2, BMPR2, PLAU, CHD9NB, NAGK, HBS1L, SNCG, STX4, ZNF740,
SPATA2, GRK4, COL28A1, ZNF385D, DDX18, STX10, PRPS2, FARSA, TMEM70, TUBGCP4, PRICKLE1, TIMM23B, CHSY3, HNRNPA2B1, OTX2, LOC728743, HROB, UBQLN2, SGMS1, ZNF333, CDC25B, CWC15, SERPINH1, DPYSL3, GRIK4,
KDELR2, DNAH14, RTEL1, LINC02610, TRPT1, CLP1, ZFP90, TECPR2, RNF13, C16orf46, NAP1L1, DYNC2I2, DPP8, TINF2, RBFOX1, SLC9A5, RAB27A, MLXIPL, AHR, STK39, RIPOR2, GNL1, ZFAND6, FBXO27, RRP1B,
ZNF528, SIRT6, SLC3A1, ABITRAM, TAF1C, VDAC1, BMF, ALDH5A1, HCFC1, EFNA3, SCG3, SGSM2, C19orf47, KLHL15, NOP53, EIF2B3, PPP4R2, TRIM14, STXBP2, CYP27A1, TCTA, ACAP3
